Organism: Homo sapiens
Source: Enrichr library LINCS L1000 Chem Pert
Set type: genes differentially expressed after treatment with a drug or compound
Resource: https://clue.io/

Up-regulated or higher (112):
ABCE1, ACOX1, ADAMTS8, ADH5, ADI1, ADSL, AK2, AKR1C1, ALDH9A1, AMACR, ANAPC5, APOA1, APOOL, ARHGAP35, ATP6V0E1, AVIL, B3GALT2, B3GALT4, BCAP29, BCLAF1, BIRC2, BLK, BRCA1, BRD3OS, BSPRY,
C5, CA12, CASP10, CASP6, CBLB, CCDC144A, CCDC91, CCL18, CD163, CD3E, CD40, CDC14A, CDC45, CHRD, CLCNKB, CLDN18, CLEC2B, CLEC4A, CLN5, CMAS, CNOT7, CNOT8, COX7A2, CREM, CTR9,
DDX17, DHRS12, DTX2, DUSP7, DZIP1, EHD3, EN1, ERAL1, FBLN2, FERMT2, FEZ2, FGA, FSTL3, G6PC2, GABRP, GHR, GNAI3, GNG13, GTF2H3, H3C11, HAX1, HEMK1, HEXIM1, HTR3A, IFI44L,
IGF2R, IKBKB, INTS3, ISL1, ITCH, KCND3, KIR3DL1, LEPR, LHCGR, LONP2, MARS1, MEF2C, MVB12B, MYC, NAV2, NPM1, NPY4R, NR3C1, OGT, PDE4DIP, PGGT1B, PLA2G2E, POLR3G, POM121L9P, PPP1R14B,
PROM1, RAB5A, RFX1, SIRT3, SLC25A16, SMYD3, SRGN, TAFAZZIN, TLCD3A, TM9SF3, WASHC3, ZC3H7B

Down-regulated or lower (77):
ACTL6B ADRB3 ALOX5AP ANKEF1 AP1M2 APOC1 ARFGAP1 ARHGAP4 ARL2BP ASB4 BABAM2 BAG4 BAX BCAR3 BECN1 BHMT2 BLM C14orf93 C1orf54 CANX CARMIL1 CCL18 CEP43 CEP85 CHMP3
CIB2 CLCA2 CLDN7 CNOT4 COL8A1 COX7C CPA2 CR2 CRELD1 CSNK1A1 CYP3A43 DGKI DNAH6 DOK1 DPF2 DPM3 DPP6 EIF5B ELAVL4 FANCC FAT1 FEZ2 FKBP4 GAP43 GAR1
GFAP GNL3L HCN2 HEG1 HIP1R HTR5A ICAM3 IL16 IRF5 LDB3 LDHC LGR5 LMO4 NUBP2 POLD4 RECK RENBP SESN1 SKP1 VPS26C WDR26 YRDC ZMYM2 ZNF821 ZNF83
ZNF862 ZNF91

Gene list: CPC006 NCIH508 6H-l-690,488-10.0
